Organism: Homo sapiens
Source: Enrichr library LINCS L1000 Chem Pert
Set type: genes differentially expressed after treatment with a drug or compound
Resource: https://clue.io/

Up-regulated or higher (174):
ABCD1, ACAT2, ADAM20, ADAMTS7, AHCYL2, ALDH7A1, ANKRA2, APAF1, APBA1, APBB2, APIP, APOE, ARF3, ARFGAP1, ARFIP2, ARHGAP28, ARHGAP33, ASAP3, ASCC1, ASCC3, ATN1, ATP6V0A2, ATXN2L, AVEN, AZGP1,
AZU1, BASP1, BAX, BCL7C, BEST2, BICC1, BIRC2, BMP10, BMP15, BNIP3, C11orf71, C1orf35, C5, CA12, CACNA1F, CADM4, CAPN9, CARMIL1, CCDC144A, CCKBR, CCND2, CD44, CDO1, CEP68, CEP72,
CEP85, CFH, CLCN7, CLU, CMA1, CNOT3, CNOT8, COCH, COL18A1, COL4A3, COPS7B, COPS8, COPZ1, COPZ2, CPN2, CXCL10, CXCL11, CYP51A1, DAPK1, DDB2, DDX27, DECR2, DENR, DKFZP434A062, DLEC1,
DMAC2, DMWD, DNASE1L3, DR1, DRD1, EDA2R, EI24, ENSA, EPHA3, EPOR, ETV2, FBXO24, GALR2, GHR, GJB3, GNG5, GTF2H3, GZMK, HADHA, HFE, HSPA1L, HTR5A, IFI44L, IFNGR1, IFT81,
IKBKB, IL27RA, IL6ST, IMPDH1, ISOC1, ITCH, ITFG1, ITGA4, ITGB4, ITIH3, ITSN2, KCNH6, KLHL26, LAMB4, LDLRAP1, LETM1, MAP2K2, MAP3K4, MEAK7, MEIS3P1, MELK, MIA2, MSX1, MTMR7, NABP2,
NBR1, NCR3, NEU2, NFIB, NPAS2, NPEPL1, NPM1, NR0B1, NR0B2, NRSN2, NRXN2, OPRM1, P4HA2, PACSIN3, PAGR1, PATJ, PIGF, PLP2, PLPBP, PLS1, PLXDC1, PLXNA1, POU3F2, PROS1, PRX,
PSG3, RAB3GAP2, REEP4, RFPL2, RFX1, RGS5, RNASEH2A, RPA1, RPL18, RREB1, SERPINB13, SLC14A2, SLC26A1, SPINK2, SRC, SRPK3, TAF9B, TCP10L3, TM4SF1, TMT1A, TOR1A, UTP14A, VCAM1, WWC2

Down-regulated or lower (108):
- AASDHPPT (aminoadipate-semialdehyde dehydrogenase-phosphopantetheinyl transferase)
- ACTR2 (actin related protein 2)
- ACTR5 (actin related protein 5)
- ACVR1B (activin A receptor type 1B)
- ADCY2 (adenylate cyclase 2)
- ADM (adrenomedullin)
- AKR1C1 (aldo-keto reductase family 1 member C1)
- ALMS1 (ALMS1 centrosome and basal body associated protein)
- ALX3 (ALX homeobox 3)
- APBB2 (amyloid beta precursor protein binding family B member 2)
- AQP1 (aquaporin 1 (Colton blood group))
- ARHGAP25 (Rho GTPase activating protein 25)
- ARHGAP32 (Rho GTPase activating protein 32)
- ARHGEF7 (Rho guanine nucleotide exchange factor 7)
- ATP5F1D (ATP synthase F1 subunit delta)
- B3GALT1 (beta-1,3-galactosyltransferase 1)
- BCR (BCR activator of RhoGEF and GTPase)
- BICD2 (BICD cargo adaptor 2)
- CASP3 (caspase 3)
- CAV1 (caveolin 1)
- CCDC93 (CCC complex scaffolding subunit CCDC93)
- CD244 (CD244 molecule)
- CD6 (CD6 molecule)
- CDH19 (cadherin 19)
- CDHR1 (cadherin related family member 1)
- CDK5RAP3 (CDK5 regulatory subunit associated protein 3)
- CDKN1C (cyclin dependent kinase inhibitor 1C)
- CHD3 (chromodomain helicase DNA binding protein 3)
- CLDN7 (claudin 7)
- CLIP1 (CAP-Gly domain containing linker protein 1)
- CNDP2 (carnosine dipeptidase 2)
- COL5A1 (collagen type V alpha 1 chain)
- CRB1 (crumbs cell polarity complex component 1)
- CROCC (ciliary rootlet coiled-coil, rootletin)
- CRYZ (crystallin zeta)
- CSPG5 (chondroitin sulfate proteoglycan 5)
- CTRB2 (chymotrypsinogen B2)
- CTSD (cathepsin D)
- DAXX (death domain associated protein)
- DDX17 (DEAD-box helicase 17)
- DMAC2L (distal membrane arm assembly component 2 like)
- EED (embryonic ectoderm development)
- EMC7 (ER membrane protein complex subunit 7)
- ERLIN1 (ER lipid raft associated 1)
- EYA2 (EYA transcriptional coactivator and phosphatase 2)
- FAM149B1 (family with sequence similarity 149 member B1)
- FCAR (Fc alpha receptor)
- FHL2 (four and a half LIM domains 2)
- FMO2 (flavin containing dimethylaniline monoxygenase 2)
- FXYD7 (FXYD domain containing ion transport regulator 7)
- GAL (galanin and GMAP prepropeptide)
- GAP43 (growth associated protein 43)
- GAPDH (glyceraldehyde-3-phosphate dehydrogenase)
- GPAA1 (glycosylphosphatidylinositol anchor attachment 1)
- GPR135 (G protein-coupled receptor 135)
- GPR137 (G protein-coupled receptor 137)
- GTF2H5 (general transcription factor IIH subunit 5)
- HFE (homeostatic iron regulator)
- HILPDA (hypoxia inducible lipid droplet associated)
- HLA-DRB4 (major histocompatibility complex, class II, DR beta 4)
- HMG20B (high mobility group 20B)
- HRC (histidine rich calcium binding protein)
- HS6ST1 (heparan sulfate 6-O-sulfotransferase 1)
- HSD17B11 (hydroxysteroid 17-beta dehydrogenase 11)
- HSF1 (heat shock transcription factor 1)
- IL4R (interleukin 4 receptor)
- ITGBL1 (integrin subunit beta like 1)
- JADE2 (jade family PHD finger 2)
- JMJD6 (jumonji domain containing 6, arginine demethylase and lysine hydroxylase)
- JPT2 (Jupiter microtubule associated homolog 2)
- KCNA6 (potassium voltage-gated channel subfamily A member 6)
- KLHL21 (kelch like family member 21)
- MAPKAPK2 (MAPK activated protein kinase 2)
- METRN (meteorin, glial cell differentiation regulator)
- NOC2L (NOC2 like nucleolar associated transcriptional repressor)
- NUDT21 (nudix hydrolase 21)
- NUS1P3 (NUS1 pseudogene 3)
- NUSAP1 (nucleolar and spindle associated protein 1)
- OXA1L (OXA1L mitochondrial inner membrane insertase)
- PCLAF (PCNA clamp associated factor)
- PRR15L (proline rich 15 like)
- PSMD10 (proteasome 26S subunit, non-ATPase 10)
- PTPRK (protein tyrosine phosphatase receptor type K)
- RAD51C (RAD51 paralog C)
- RBM6 (RNA binding motif protein 6)
- RECK (reversion inducing cysteine rich protein with kazal motifs)
- RUVBL1 (RuvB like AAA ATPase 1)
- SGF29 (SAGA complex associated factor 29)
- SH3BP5 (SH3 domain binding protein 5)
- SMNDC1 (survival motor neuron domain containing 1)
- SYK (spleen associated tyrosine kinase)
- TCERG1 (transcription elongation regulator 1)
- TMEM258 (transmembrane protein 258)
- TOP2A (DNA topoisomerase II alpha)
- UBE2L6 (ubiquitin conjugating enzyme E2 L6)
- USP14 (ubiquitin specific peptidase 14)
- VAV3 (vav guanine nucleotide exchange factor 3)
- XBP1 (X-box binding protein 1)
- ZNF783 (zinc finger protein 783)
- ZNF787 (zinc finger protein 787)
- ZNF79 (zinc finger protein 79)
- ZNHIT2 (zinc finger HIT-type containing 2)
- ZNHIT3 (zinc finger HIT-type containing 3)
- ZNHIT6 (zinc finger HIT-type containing 6)
- ZSCAN12 (zinc finger and SCAN domain containing 12)
- ZSCAN16 (zinc finger and SCAN domain containing 16)
- ZYX (zyxin)
- ZZEF1 (zinc finger ZZ-type and EF-hand domain containing 1)

Set: CPC006 SW948 6H-vorinostat-11.1
